Organism: Homo sapiens
Source: Harmonizome dataset Carcinogenome Chemical Perturbation Carcinogenicity Signatures
Set type: small molecule perturbation
Association: gene-small molecule perturbation associations by differential expression of gene following small molecule perturbation
Measurement: gene expression by L1000 assay

Increased expression (28):
INPP4B LCN2 ANO1 CCL2 CHN1 GPER1 EPHA3 PRKCH LPAR2 IKBKE SSBP2 RRAGA DDX42 GPATCH8 ADH5 TBP TBPL1 NPDC1 PRKAG1 AXIN1 SDAD1 RPL34 PARP2 CRK RPS27A
PPP1R8 RPL7A MRPS22

Decreased expression (23):
UGDH, CDC20, CCDC86, ACAA1, STUB1, CD320, HERPUD1, AZGP1, HLA-DMA, TLCD3A, ARID5B, CCNB1, DDX3Y, SUPV3L1, RHBDL1, TGFBR3, VASP, MYBL1, KAT2B, EPB41L3, BCL11A, GET1, MS4A1

Gene list: CRCGN008_HEPG2_24H:L07
acetamide 41.6 um perturbation at 24 h in HEPG2 (Carcinogenome)
